Tirabrutinib_CHP-212
Homo sapiens, Harmonizome dataset Tahoe Therapeutics Tahoe 100M Perturbation Atlas

Tirabrutinib perturbation in CHP-212 cell line (Tahoe Therapeutics)

Set type: drug perturbation
Association: gene-drug perturbation associations by differential expression of gene following drug perturbation
Measurement: gene expression by RNA-seq

Increased expression (100):
AKAP12, MEIS2, GBE1, DPH6, DST, FAM13A, PTPRD, GULP1, NRIP1, TLE4, CDH10, FMN1, TRIO, LIMCH1, HELZ, ITPRID2, SOS1, SCN9A, UBR5, MAP3K1, MEF2A, PSD3, NFAT5, PTPRM, FNBP1,
FNDC3B, MDM2, ADGRG6, PLAT, PPFIBP1, SH3RF1, SMAD3, ANGPT1, ZNF292, LRBA, ZFC3H1, ASPM, ZBTB20, YEATS2, RBMS1, PLCB1, APP, CD55, GNG2, ASCC3, TMTC2, SSBP3, CTNNB1, SPAG9, SPTBN1,
AOPEP, CDK19, PELI1, NEK7, PRKD1, KIAA1217, CEP95, RBPJ, STAT1, AGAP1, DNMBP, AFF4, AFDN, ARHGAP9, HIF1A, AKT3, RAD51B, PCBP3, NCOR2, MYO6, TCF12, MAML2, RNF213, ANK2, RUNX1,
TANC1, SOX9, FNIP1, ETNK1, EGLN1, CENPF, DYNC2H1, PEAK1, CEMIP2, CADM1, BABAM2, ANTXR1, FOXO3, AHR, ZNF148, PDE4D, DTNA, CNOT1, RFX7, ADAR, MLLT3, LCOR, C1orf21, PTK2, SLC6A6

Decreased expression (100):
- DDX1 (DEAD-box helicase 1)
- PTMA (prothymosin alpha)
- IGF2 (insulin like growth factor 2)
- VIM (vimentin)
- GAPDH (glyceraldehyde-3-phosphate dehydrogenase)
- HSP90B1 (heat shock protein 90 beta family member 1)
- VCL (vinculin)
- ACTG1 (actin gamma 1)
- RPS6 (ribosomal protein S6)
- RPL23 (ribosomal protein L23)
- HSPA5 (heat shock protein family A (Hsp70) member 5)
- RPLP1 (ribosomal protein lateral stalk subunit P1)
- TPT1 (tumor protein, translationally-controlled 1)
- RPL19 (ribosomal protein L19)
- P4HB (prolyl 4-hydroxylase subunit beta)
- TIMP3 (TIMP metallopeptidase inhibitor 3)
- COL1A1 (collagen type I alpha 1 chain)
- HSP90AB1 (heat shock protein 90 alpha family class B member 1)
- RPL35A (ribosomal protein L35a)
- RPL34 (ribosomal protein L34)
- EIF1 (eukaryotic translation initiation factor 1)
- HSP90AA1 (heat shock protein 90 alpha family class A member 1)
- RPS19 (ribosomal protein S19)
- RPS24 (ribosomal protein S24)
- LPIN1 (lipin 1)
- RPS3 (ribosomal protein S3)
- RPL38 (ribosomal protein L38)
- RPS8 (ribosomal protein S8)
- LMNA (lamin A/C)
- TMSB10 (thymosin beta 10)
- HSPD1 (heat shock protein family D (Hsp60) member 1)
- IER3 (immediate early response 3)
- RPL37A (ribosomal protein L37a)
- TPM1 (tropomyosin 1)
- TPM4 (tropomyosin 4)
- RPL12 (ribosomal protein L12)
- RPL31 (ribosomal protein L31)
- PDIA3 (protein disulfide isomerase family A member 3)
- PABPC1 (poly(A) binding protein cytoplasmic 1)
- RPLP0 (ribosomal protein lateral stalk subunit P0)
- EXT1 (exostosin glycosyltransferase 1)
- RPL7A (ribosomal protein L7a)
- RPS29 (ribosomal protein S29)
- ARIH1 (ariadne RBR E3 ubiquitin protein ligase 1)
- FN1 (fibronectin 1)
- FTL (ferritin light chain)
- EGR1 (early growth response 1)
- COL3A1 (collagen type III alpha 1 chain)
- CRH (corticotropin releasing hormone)
- RPL37 (ribosomal protein L37)
- RPS12 (ribosomal protein S12)
- NUCKS1 (nuclear casein kinase and cyclin dependent kinase substrate 1)
- RPS17 (ribosomal protein S17)
- RPS16 (ribosomal protein S16)
- RPS27 (ribosomal protein S27)
- RPS25 (ribosomal protein S25)
- RPS23 (ribosomal protein S23)
- RPL11 (ribosomal protein L11)
- B2M (beta-2-microglobulin)
- RAB7A (RAB7A, member RAS oncogene family)
- GNAS (GNAS complex locus)
- RPS11 (ribosomal protein S11)
- RPL26 (ribosomal protein L26)
- RPS21 (ribosomal protein S21)
- CALR (calreticulin)
- KPNB1 (karyopherin subunit beta 1)
- RPS2 (ribosomal protein S2)
- TBX2 (T-box transcription factor 2)
- RPL32 (ribosomal protein L32)
- RPL18 (ribosomal protein L18)
- HIP1 (huntingtin interacting protein 1)
- GREM2 (gremlin 2, DAN family BMP antagonist)
- IGFBP3 (insulin like growth factor binding protein 3)
- CANX (calnexin)
- NALF1 (NALCN channel auxiliary factor 1)
- RPS5 (ribosomal protein S5)
- RPL36 (ribosomal protein L36)
- RPLP2 (ribosomal protein lateral stalk subunit P2)
- SIK2 (salt inducible kinase 2)
- PRRC2C (proline rich coiled-coil 2C)
- POTEF (POTE ankyrin domain family member F)
- RACK1 (receptor for activated C kinase 1)
- MCL1 (MCL1 apoptosis regulator, BCL2 family member)
- KTN1 (kinectin 1)
- HERPUD1 (homocysteine inducible ER protein with ubiquitin like domain 1)
- PALM2AKAP2 (PALM2 and AKAP2 fusion)
- PPIB (peptidylprolyl isomerase B)
- S100A9 (S100 calcium binding protein A9)
- EIF5B (eukaryotic translation initiation factor 5B)
- ZSWIM6 (zinc finger SWIM-type containing 6)
- RPS14 (ribosomal protein S14)
- DCAF7 (DDB1 and CUL4 associated factor 7)
- MARCKS (myristoylated alanine rich protein kinase C substrate)
- RAB2A (RAB2A, member RAS oncogene family)
- SLC39A11 (solute carrier family 39 member 11)
- VDAC1 (voltage dependent anion channel 1)
- RPL17-C18orf32 (RPL17-C18orf32 readthrough)
- CUX1 (cut like homeobox 1)
- RPL7 (ribosomal protein L7)
- TOMM20 (translocase of outer mitochondrial membrane 20)
